Gene set: pyrazinamide-2478
Species: Homo sapiens
Database: Harmonizome dataset CMAP Signatures of Differentially Expressed Genes for Small Molecules
Set type: small molecule perturbation
Association: gene-small molecule associations by differential expression of gene following small molecule perturbation
Measurement: gene expression by microarray

Increased expression (97):
REEP2, USP5, MBL1P, PPP1R13L, MYBPH, SPATA1, DENND5B, AKAP13, HOXA11, LAG3, PTGER1, GPR35, SFRP4, USP12, TSPAN9, SIPA1L3, SNAPC2, SSH3, RANBP3, ATP10A, SOX15, IFIT2, IL6ST, HLA-DRB1, DUSP4,
RUFY3, MTARC1, KLHL35, DAPK3, CNN1, EFEMP2, SLC68A1, SLC13A3, NDUFAF5, RAB11B, SYT12, TBC1D2, IL2RB, SEMA6B, ZNF365, MAPK8IP3, CRYBG2, CLMN, MXD4, H2AC18, KIF5C, ADGRD2, IHH, ERBB2, KCNJ5,
GLI3, FXYD2, EXTL3, RUNDC3A, TAPBP, TAS2R4, DDX6, STS, OPRK1, MAX, DNASE2B, KCNQ3, CTDSPL, GLIPR1, DLG4, HBZ, BLZF1, CNOT9, COL10A1, FAABTP, CACNB1, OLAH, SHISAL1, AQP9, TRAF2,
PLAAT3, ALG12, EVX1, PPP1R12B, A2M, ULBP2, PPP5C, DCT, LAMP3, COLQ, SPOCK2, GPR22, NFKBIB, INO80B, NFKB2, SRC, ACVR1B, BTD, FADS3, MTCL2, ANGPTL2, NPEPL1

Decreased expression (97):
- A1CF (APOBEC1 complementation factor)
- ABCB4 (ATP binding cassette subfamily B member 4)
- AGPAT4 (1-acylglycerol-3-phosphate O-acyltransferase 4)
- ALS2CL (ALS2 C-terminal like)
- ANXA2P2 (annexin A2 pseudogene 2)
- AUP1 (AUP1 lipid droplet regulating VLDL assembly factor)
- BBOF1 (basal body orientation factor 1)
- BGLAP (bone gamma-carboxyglutamate protein)
- BSPRY (B-box and SPRY domain containing)
- CDC73 (cell division cycle 73)
- CPPED1 (calcineurin like phosphoesterase domain containing 1)
- CRY2 (cryptochrome circadian regulator 2)
- CTDSP1 (CTD small phosphatase 1)
- CYB5R1 (cytochrome b5 reductase 1)
- DHRS3 (dehydrogenase/reductase 3)
- DNAJA4 (DnaJ heat shock protein family (Hsp40) member A4)
- DNM3 (dynamin 3)
- DOC2A (double C2 domain alpha)
- DOCK4 (dedicator of cytokinesis 4)
- DPEP2 (dipeptidase 2)
- DPY19L2P2 (DPY19L2 pseudogene 2)
- DYNC2I1 (dynein 2 intermediate chain 1)
- EML4 (EMAP like 4)
- ENTPD7 (ectonucleoside triphosphate diphosphohydrolase 7)
- ERCC2 (ERCC excision repair 2, TFIIH core complex helicase subunit)
- ERO1B (endoplasmic reticulum oxidoreductase 1 beta)
- FADD (Fas associated via death domain)
- FBP1 (fructose-bisphosphatase 1)
- FBXO31 (F-box protein 31)
- FBXW4P1 (F-box and WD repeat domain containing 4 pseudogene 1)
- FCHO1 (FCH and mu domain containing endocytic adaptor 1)
- GAB2 (GRB2 associated binding protein 2)
- GMEB1 (glucocorticoid modulatory element binding protein 1)
- GSTA4 (glutathione S-transferase alpha 4)
- H2BC6 (H2B clustered histone 6)
- HAAO (3-hydroxyanthranilate 3,4-dioxygenase)
- HROB (homologous recombination factor with OB-fold)
- IER3IP1 (immediate early response 3 interacting protein 1)
- IGFBP2 (insulin like growth factor binding protein 2)
- IL3RA (interleukin 3 receptor subunit alpha)
- IMPDH1 (inosine monophosphate dehydrogenase 1)
- INCENP (inner centromere protein)
- ITGA2 (integrin subunit alpha 2)
- LIN7B (lin-7 cell polarity scaffold B)
- LOC100287590
- LY6G6C (lymphocyte antigen 6 family member G6C)
- LYRM1 (LYR motif containing 1)
- MAP2K1 (mitogen-activated protein kinase kinase 1)
- MC1R (melanocortin 1 receptor)
- MEGF8 (multiple EGF like domains 8)
- MINAR1 (membrane integral NOTCH2 associated receptor 1)
- MRAS (muscle RAS oncogene homolog)
- MYO19 (myosin XIX)
- NDRG3 (NDRG family member 3)
- NECAB3 (N-terminal EF-hand calcium binding protein 3)
- PCNP (PEST proteolytic signal containing nuclear protein)
- PITX2 (paired like homeodomain 2)
- PRKCZ (protein kinase C zeta)
- PROCR (protein C receptor)
- PYGB (glycogen phosphorylase B)
- RAB3IL1 (RAB3A interacting protein like 1)
- RAD51AP1 (RAD51 associated protein 1)
- RARS1 (arginyl-tRNA synthetase 1)
- RBM47 (RNA binding motif protein 47)
- RFPL1S (RFPL1 antisense RNA 1)
- RNF31 (ring finger protein 31)
- SCML2 (Scm polycomb group protein like 2)
- SEM1 (SEM1 26S proteasome subunit)
- SERGEF (secretion regulating guanine nucleotide exchange factor)
- SIGLEC15 (sialic acid binding Ig like lectin 15)
- SLC25A22 (solute carrier family 25 member 22)
- SLC7A2 (solute carrier family 7 member 2)
- SMUG1 (single-strand-selective monofunctional uracil-DNA glycosylase 1)
- SUPT5H (SPT5 homolog, DSIF elongation factor subunit)
- SURF2 (surfeit 2)
- TAOK1 (TAO kinase 1)
- TCTN2 (tectonic family member 2)
- TEC (tec protein tyrosine kinase)
- TET3 (tet methylcytosine dioxygenase 3)
- TIAM2 (TIAM Rac1 associated GEF 2)
- TMOD3 (tropomodulin 3)
- TNFRSF10D (TNF receptor superfamily member 10d)
- TRIM16 (tripartite motif containing 16)
- TRIM8 (tripartite motif containing 8)
- TRPV1 (transient receptor potential cation channel subfamily V member 1)
- TTC4 (tetratricopeptide repeat domain 4)
- TTPAL (alpha tocopherol transfer protein like)
- TUBA3C (tubulin alpha 3c)
- TUBA4B (tubulin alpha 4b)
- UPK3A (uroplakin 3A)
- USB1 (U6 snRNA biogenesis phosphodiesterase 1)
- WDR91 (WD repeat domain 91)
- YY2 (YY2 transcription factor)
- ZBTB22 (zinc finger and BTB domain containing 22)
- ZNF227 (zinc finger protein 227)
- ZNF354A (zinc finger protein 354A)
- ZNF862 (zinc finger protein 862)
